# GSE213588 9 V 6 TRAMETINIB HUMAN

Organism: Homo sapiens
Source: Enrichr library RummaGEO DrugPerturbations 2025
Set type: genes differentially expressed after treatment with a drug or compound
Resource: https://rummageo.com/

Up-regulated or higher (646):
AAMDC, ABCA1, ABCB4, ABCB9, ABCC1, ABCC2, ABHD4, ABTB1, ACAD10, ACAN, ACD, ACSS2, ACTN3, ADAMTS13, ADAMTS15, ADAMTS7, ADAMTSL1, ADAMTSL4, ADCY5, ADGRA2, ADGRG6, ADIG, ADPGK, AGRN, AKAP12,
AKAP6, AKAP9, AKR1C3, ALCAM, ALDH3B1, ALDOC, AMOT, ANK2, ANK3, ANKRD44, ANKRD6, AOAH, AP5Z1, APH1B, ARFGAP1, ARHGAP23, ARHGAP24, ARHGEF10L, ARHGEF17, ARHGEF25, ARHGEF37, ARID4A, ARID5B, ARL15, ARLN,
ARMC9, ARSA, ARSD, ARSL, ASPA, ATF3, ATOSA, ATOSB, ATP10D, ATP1B1, ATP2B4, ATP8B2, AZIN2, B3GNT9, B4GALNT4, B4GALT7, BAZ2B, BCAS3, BCHE, BCL11B, BCO2, BDH2, BDNF, BEX2, BMF,
BMP1, BMP6, BRWD3, BTBD8, BTN3A3, C11orf21, C11orf71, C1orf198, CACFD1, CACNA1H, CALCOCO1, CALD1, CBLN3, CCDC3, CCDC74A, CCL28, CCN4, CCN5, CCNG2, CCT6B, CD59, CDH6, CDKL5, CFAP251, CFAP299,
CFAP70, CFH, CHADL, CHD3, CHPF2, CHSY3, CIRBP, CITED1, CITED2, CKB, CLCNKA, CLIP3, CLIP4, CLTCL1, CNTN1, CNTNAP1, COL11A1, COL11A2, COL1A1, COL20A1, COL24A1, COL4A5, COL5A1, COL5A2, COL9A3,
CPEB2, CPM, CPT1C, CRACD, CREB3L1, CREB3L4, CREBRF, CRELD1, CRISPLD2, CTIF, CTNS, CTSA, CTSO, CUBN, CYB5D2, DACT1, DCBLD1, DCLK2, DCT, DCTN1, DDR1, DECR1, DENND2B, DEPP1, DES,
DGKA, DIPK1A, DIPK1C, DKK3, DLGAP4, DLX5, DNAAF9, DNAJB2, DNAJC1, DOCK10, DOCK6, DOK7, DOP1A, DPT, DTNA, DYRK1B, ECM1, ECM2, EDIL3, EFCAB7, EFNA1, ELFN2, EMB, EPHB3, EPHX2,
EPS8L2, ERBB3, ERMAP, ERO1B, FAM13C, FAM149B1, FAM227B, FAM228B, FAXDC2, FBN1, FBXL2, FBXO44, FBXO6, FGD4, FGF1, FGF7, FGFR3, FHDC1, FLNB, FLRT1, FLRT3, FLVCR2, FMOD, FOLH1, FOLR2,
FOS, FOXD3, FTL, GABARAPL1, GABPB2, GABRB1, GADD45B, GASK1B, GGA2, GLDN, GLMN, GLMP, GMPPA, GOLGA2, GPC1, GPNMB, GRAMD2B, GREB1, GRIK5, GSTA1, GSTA4, GSTK1, GTF2IRD2B, GUCY1A1, GUCY1A2,
GYS1, H2AC6, H2BC12, H2BC15, H2BC21, H2BC4, H2BC5, H3C7, H4C15, HAAO, HBP1, HDAC5, HDAC9, HECTD2, HECW2, HMG20B, HMGN3, HMOX1, HOGA1, HSPB3, HSPB7, ID3, IGFBP5, IKZF2, IL11RA,
IL1A, IL31RA, IL32, IL6R, IMPG2, ING4, INPPL1, IP6K2, IQCN, IRF9, ITGA1, ITGA2, JARID2, JMY, KALRN, KCNC3, KCNE4, KCTD11, KDM1B, KDM5B, KDM5D, KDM6B, KIAA0513, KIAA0930, KIF13A,
KIF21A, KIF26B, KIRREL3, KLC4, KLHL24, KRABD2, KRABD3, L3HYPDH, LAMA5, LARP6, LCA5L, LCTL, LDB2, LEFTY2, LENG9, LGR4, LIMK2, LMBR1L, LMCD1, LMF1, LMNB2, LOXL3, LPIN1, LRCH3, LRP1B,
LRRC15, LRRC27, LRRC4B, LRRC75B, LTK, LYRM9, LYST, LZTS2, MAF, MAGED1, MAGED2, MAGI2, MARCKSL1, MAST4, MATN2, MCC, MEF2C, MEGF6, MEGF9, METAP1, MEX3B, MFAP3L, MFSD11, MFSD12, MICAL1,
MITF, MMAB, MMP14, MMP15, MMP24OS, MN1, MOG, MON2, MRAS, MTHFR, MTURN, MVP, MXD4, MXI1, MXRA8, MYLK, MYO1F, MYOT, MYRF, NACAD, NAIP, NALF1, NBEA, NCDN, NCKAP5L,
NDRG1, NDRG4, NEURL2, NFASC, NFATC4, NFE2, NFIX, NFKBIA, NGFR, NICN1, NNMT, NOL4L, NOTUM, NPRL2, NPTXR, NR0B1, NREP, NRXN2, NTN3, NTNG2, NUDT18, OBSL1, OGA, OLFML2A, OLFML2B,
OPN4, OPRL1, OPTN, ORAI3, ORMDL3, OTOGL, P2RX4, P2RX6, P2RX7, P3H2, P4HA2, PALLD, PANX2, PBXIP1, PCBP3, PCBP4, PCDH18, PCDH20, PCGF3, PCMTD1, PCMTD2, PCOLCE, PCSK5, PCSK6, PCYOX1L,
PDE1C, PDE4DIP, PDE5A, PDGFRB, PDLIM1, PDLIM3, PEAK1, PEX6, PGM2L1, PGM3, PGM5, PHACTR1, PHF21A, PHKA2, PHLDB1, PHLDB2, PIGG, PIGM, PIGU, PIK3C2B, PIK3C3, PIK3IP1, PKD1L1, PKDCC, PKIG,
PKNOX2, PLA2G6, PLCD1, PLCG1, PLEKHG1, PLK2, PLP1, PLPP1, PLXNB1, PNKD, PNRC1, PPFIA1, PPP1R12A, PPP2R5B, PRELP, PRICKLE2, PRKAB2, PRKX, PRUNE2, PSORS1C2, PTPRB, PTPRM, PYGL, RAB6B, RAPGEF2,
RASAL2, RASGEF1A, RASGEF1C, RASSF4, RBM20, RBM3, RCOR2, RECQL5, REEP6, RELN, RENBP, RFTN2, RHOBTB1, RHOBTB3, RIMS3, RNASEH2A, RNF122, RNF146, RNF150, RNF217, RNFT1, RPE65, RRAS, RRBP1, RTKN,
RTL8C, RTN2, RUNX2, RUSF1, RWDD2A, RXRA, SAMD11, SARDH, SATB1, SCG5, SCRG1, SCUBE1, SCUBE3, SCYL3, SDSL, SELENBP1, SELENOW, SEMA3C, SEMA3E, SEMA4G, SEMA6A, SEMA6C, SEMA6D, SEPTIN8, SERINC2,
SESN3, SFXN3, SH3BGRL, SH3RF2, SHISA2, SHISA4, SIDT2, SIK3, SLC12A6, SLC12A8, SLC13A3, SLC16A2, SLC16A4, SLC25A37, SLC25A42, SLC27A6, SLC29A4, SLC2A10, SLC35E2B, SLC37A1, SLC37A2, SLC38A3, SLC38A7, SLC9A9, SLITRK6,
SMAD1, SMARCD3, SMIM5, SMPD1, SNAI2, SNX21, SOCS2, SORBS2, SOX13, SOX4, SOX5, SOX6, SPACA9, SPAM1, SPATA20, SPATA31H1, SPON2, SQSTM1, SSBP2, SSUH2, ST6GALNAC2, ST8SIA6, STAT2, STAT6, STEAP3,
STIM1, STK38L, STON1, SUSD4, SYNC, SYNGR1, SYNPO, SYNRG, SYT14, SYTL2, TANGO2, TBC1D17, TBC1D8B, TBCK, TCAF2, TCF7L2, TCP11L2, TCTA, TCTN1, TEAD2, TEKTIP1, TEX22, TFAP2A, TGFB2, TGFBI,
THNSL2, THTPA, TLCD2, TLCD5, TLR7, TMEM273, TMEM42, TMEM47, TMEM63C, TMEM67, TMEM8B, TMOD1, TMPRSS9, TNS2, TNS3, TOM1, TP53I3, TP53INP1, TP53INP2, TPCN2, TRADD, TRAPPC6A, TRIM2, TRIM38, TRIO,
TRIP11, TRO, TRPM4, TSPAN15, TSPAN5, TTLL7, TTYH2, TUBA1A, TUG1, TULP3, UBA7, UFL1, UGT1A8, ULK1, USP20, VMAC, VPS11, VPS39, VWA7, WBP1, WDR45, WDR91, WNT10B, WNT6, WWP2,
YPEL3, YPEL4, YPEL5, ZBTB7C, ZCWPW2, ZEB2, ZER1, ZFYVE1, ZFYVE16, ZKSCAN1, ZKSCAN2, ZKSCAN8, ZMYM5, ZNF185, ZNF429, ZNF608, ZNF630, ZNF703, ZNF827, ZNF837, ZNF843

Down-regulated or lower (1465):
AADAT, ABCA10, ABCC3, ABCC4, ABCF1, ABHD11, ABI2, ABTB2, ACD, ACER3, ACOD1, ACOT7, ACOX2, ACSL3, ACTN1, ACYP1, ADAMTS1, ADAMTS9, ADCY1, ADCY8, ADGRB2, ADORA2B, ADRA1B, ADRM1, ADSL,
ADSS2, AEN, AFG2A, AGAP3, AGFG2, AGK, AKAP1, AKT1, ALDH16A1, ALDH1A3, AMDHD2, AMIGO2, AMPH, ANAPC1, ANK1, ANKLE1, ANKLE2, ANKRD28, ANKRD39, ANKRD9, ANLN, ANP32E, AP1S3, AP3M2, APEX2,
APOBEC3B, APOO, ARFRP1, ARHGAP11A, ARHGAP12, ARHGAP19, ARHGAP22, ARHGAP29, ARHGEF2, ARHGEF28, ARHGEF39, ARHGEF4, ARIH2, ARL6IP6, ARMC6, ARPC5L, ARRB2, ARSG, ARSJ, ASB1, ASF1B, ASPM, ATAD2, ATAD3A, ATAD3B,
ATAD5, ATOX1, ATP1A4, ATP1B3, ATP2B1, ATRIP, ATXN2L, AUNIP, AUP1, AURKA, AURKB, AXIN1, B3GALT5, BAG3, BAIAP2L1, BAIAP2L2, BAMBI, BARD1, BATF3, BAZ1B, BCL2, BCL2L12, BICD1, BIN3, BIRC5,
BLM, BMAL2, BMP8B, BOP1, BORA, BRAT1, BRCA1, BRCA2, BRD4, BRD9, BRI3BP, BRIP1, BRIX1, BUB1, BUB1B, BUB3, BUD13, C18orf54, C19orf47, C1orf159, C1orf174, C1orf35, C21orf58, C2CD2L, C2CD3,
C3orf52, C5orf34, C6orf136, C8orf58, C9orf40, CABLES2, CACNA2D4, CACTIN, CACYBP, CADPS, CALHM2, CALM1, CALML4, CARD10, CARHSP1, CARS1, CARS2, CASP2, CASP8AP2, CAV1, CBARP, CBR3, CCDC134, CCDC137, CCDC138,
CCDC18, CCDC77, CCDC86, CCDC88C, CCDC93, CCM2, CCNA2, CCNB1, CCNB2, CCND1, CCND3, CCNE2, CCNF, CCNO, CCP110, CCPG1, CCSAP, CD276, CD55, CD58, CDC20, CDC25A, CDC25B, CDC25C, CDC45,
CDC6, CDCA2, CDCA3, CDCA4, CDCA5, CDCA7, CDCA7L, CDCA8, CDK1, CDK14, CDK16, CDK2, CDK5RAP1, CDK5RAP2, CDK6, CDKN2D, CDPF1, CDT1, CEBPB, CEBPG, CEMIP2, CENPA, CENPE, CENPF, CENPH,
CENPI, CENPK, CENPL, CENPM, CENPN, CENPO, CENPP, CENPQ, CENPS-CORT, CENPU, CENPV, CENPW, CEP128, CEP135, CEP152, CEP295, CEP43, CEP55, CEP72, CEP78, CEP83, CEP85, CEP85L, CERS6, CFAP298,
CGAS, CHAF1A, CHAF1B, CHAMP1, CHCHD3, CHCHD6, CHD1, CHEK1, CHEK2, CHERP, CHRAC1, CHRM3, CHRNA5, CHST2, CHTF18, CIMIP2C, CIP2A, CKAP2L, CKAP5, CKLF, CKS1B, CKS2, CLDN4, CLIC1, CLN6,
CLSPN, CLSTN1, CLUH, CMTM6, CMTM7, CNIH3, CNKSR2, CNNM3, CNOT10, CNOT3, CNOT9, CNST, CNTF, CNTNAP3B, CNTROB, COASY, COIL, COL6A3, COLEC12, COLGALT2, COPRS, CORO1A, COTL1, CPAP, CPSF4,
CPSF7, CRLF3, CSE1L, CSNK1E, CSNK2B, CSPG5, CSTF2, CTDSPL, CTDSPL2, CTNNBIP1, CTPS1, CTSE, CTTN, CTXN1, CWF19L1, CXCL1, CXCL8, CXXC1, CYB5A, CYB5R2, CYGB, DBF4, DBF4B, DCAF15, DCBLD2,
DCLRE1B, DCPS, DCTPP1, DDIAS, DDX19A, DDX20, DDX27, DDX39A, DDX55, DDX56, DEK, DEPDC1, DEPDC1B, DERL3, DGKG, DHCR24, DHCR7, DHDDS, DHFR, DHODH, DHPS, DHRS13, DHRS3, DHTKD1, DHX15,
DHX35, DHX37, DIAPH1, DIAPH3, DKC1, DKK1, DLGAP5, DMD, DNA2, DNAJA3, DNAJA4, DNAJC2, DNAJC5, DNAJC9, DNMBP, DNMT1, DOLPP1, DONSON, DPAGT1, DPF1, DPM2, DPP9, DPYSL2, DRAP1, DROSHA,
DSCC1, DSN1, DTL, DTX2, DTX3L, DTYMK, DUS3L, DUS4L, DUS4L-BCAP29, DUSP12, DUSP2, DUSP4, DUSP5, DUSP6, DUSP7, DYNC2I2, E2F1, E2F2, E2F4, E2F6, E2F7, E2F8, EBF3, EBNA1BP2, ECSIT,
ECT2, EDRF1, EEF1AKMT2, EEIG2, EFL1, EFNA5, EFNB2, EFTUD2, EGFR, EGR1, EGR2, EGR3, EHBP1L1, EIF2B5, EIF3B, EIF5, ELOVL6, EMC9, EME1, EML4, EMP1, EMP2, ENKD1, ENTPD1, ENTR1,
EPHA2, ERCC2, ERCC6L, ERFE, ERI1, ERRFI1, ESCO2, ESM1, ESPL1, ESYT1, ETV1, ETV4, ETV5, EVA1C, EXO1, EXOC6, EXOSC10, EXOSC2, EXOSC3, EXOSC8, EXOSC9, EXT1, EZH2, F12, F2RL1,
F3, FABP7, FAF1, FAM107B, FAM110A, FAM111A, FAM111B, FAM161A, FAM20C, FAM81A, FANCA, FANCB, FANCC, FANCD2, FANCE, FANCG, FANCI, FANCM, FARSB, FASTKD4, FBRSL1, FBXL6, FBXO22, FBXO5, FCMR,
FDPS, FDXACB1, FEN1, FGF13, FGFRL1, FHL2, FIGNL1, FIRRM, FJX1, FKBP4, FLVCR1, FMNL3, FN1, FN3KRP, FOSB, FOSL1, FOXC2, FOXD2, FOXL1, FOXM1, FOXRED1, FOXRED2, FRMD4A, FUS, FZD9,
GALE, GALNT18, GART, GAS2L3, GEMIN4, GEN1, GET4, GGCT, GINS1, GINS2, GINS3, GINS4, GJB3, GK, GLI2, GLIS2, GMNN, GMPS, GNAL, GNAO1, GNG12, GOLGA7B, GOLT1A, GPANK1, GPAT2,
GPATCH4, GPN3, GPR137C, GPR19, GPR3, GPRC5A, GPRIN1, GPS2, GPT2, GRHL1, GRK6, GRWD1, GTPBP2, GTPBP3, GTSE1, GYPC, H2AX, HASPIN, HAUS5, HAUS6, HAUS7, HAUS8, HCFC1, HDAC4, HEATR1,
HELLS, HGH1, HHEX, HIRIP3, HIVEP3, HJURP, HMGA1, HMGA2, HMGB2, HMMR, HNRNPA2B1, HNRNPA3, HNRNPAB, HNRNPD, HNRNPU, HOXA3, HOXB9, HPDL, HRNR, HROB, HSPA14, HSPA4L, HSPA9, HSPD1, HSPH1,
HTR7, HYI, HYLS1, ICMT, ICOSLG, IER5, IFNGR2, IFRD2, IGF2BP2, IGF2BP3, IGSF3, IL11, IL15RA, IL1RAP, IL24, IL27RA, IL7R, ILF3, ILKAP, IMMT, IMP4, INCENP, ING5, INPP1, INPP5F,
IPO9, IQGAP3, IRAK2, IRF1, IRF2BPL, IRX3, ISOC1, ISYNA1, ITGA3, ITGA6, ITGB3, ITGB3BP, ITPK1, ITPRID2, ITPRIPL1, JADE1, JADE2, JAG1, KATNB1, KCNG1, KCNH8, KCNK5, KCNN4, KHK, KHSRP,
KIAA1217, KIF11, KIF14, KIF15, KIF18A, KIF18B, KIF20A, KIF20B, KIF22, KIF23, KIF24, KIF2C, KIF4A, KIFC1, KLHL23, KMT5A, KNL1, KNOP1, KNSTRN, KNTC1, KPNA2, KREMEN2, KRI1, KRT18, KRT80,
KSR1, KYNU, L2HGDH, LAPTM5, LARP1B, LARP4B, LAS1L, LDLR, LDLRAD4, LEF1, LEPROT, LETM1, LIF, LIN52, LIN54, LIN9, LIPH, LMF2, LMNB1, LMNB2, LMO7, LMTK2, LOX, LPL, LRATD2,
LRCH1, LRIF1, LRIG1, LRIG3, LRP5, LRP8, LRR1, LRRC14, LRRC45, LRWD1, LSG1, LSM2, LSM4, LSM5, LSM6, LSM8, LTB4R, LTBP3, LUC7L2, LYAR, LYSET, MACROH2A1, MAD2L1, MAD2L2, MAFF,
MAG, MAGOHB, MAK16, MALT1, MAMLD1, MANSC1, MAP1S, MAP2K3, MAP3K1, MAP3K5, MAP3K6, MAP3K9, MAPKAPK2, MAPKAPK3, MAPKAPK5, MASTL, MBNL3, MCAM, MCIDAS, MCL1, MCM10, MCM3, MCM4, MCM5, MCM6,
MCM7, MCM8, MCMBP, MCRIP2, MCU, MCUB, MDC1, MED22, MELK, METTL1, METTL13, METTL2A, METTL3, MEX3C, MFF, MFSD2A, MGLL, MGME1, MICAL2, MICOS10-NBL1, MIDEAS, MIDN, MINDY2, MIS12, MIS18A,
MIS18BP1, MKI67, MLPH, MLXIPL, MMP8, MMS22L, MND1, MNS1, MOCOS, MOK, MOSMO, MPHOSPH9, MPV17L2, MRE11, MREG, MRGBP, MRM2, MRPL39, MRPL58, MRPS2, MRPS26, MRPS5, MRRF, MRTO4, MSH2,
MSH6, MSTO1, MT2A, MTBP, MTF2, MTFP1, MTFR2, MTG2, MTHFD1, MTHFD1L, MTHFD2, MYBBP1A, MYBL1, MYBL2, MYEOV, MYH10, MYO10, MYO19, MYO1E, NAA10, NAB2, NAE1, NAP1L4, NASP, NAV3,
NBEAL2, NBPF1, NBPF10, NBPF15, NCAPD2, NCAPD3, NCAPG, NCAPG2, NCAPH, NCAPH2, NCLN, NCR3LG1, NDC1, NDC80, NDE1, NECTIN1, NECTIN3, NEDD1, NEIL3, NEK2, NELFA, NELFB, NEMP1, NETO2, NEURL4,
NF2, NFATC2IP, NFE2L3, NFIB, NHSL1, NIBAN2, NIF3L1, NIPA1, NKX2-5, NKX3-1, NOC2L, NOC3L, NOL10, NOL6, NOL8, NOLC1, NOM1, NOP14, NOP16, NOP2, NOP56, NPAS2, NPM3, NR2C2AP, NRF1,
NRG2, NRGN, NRM, NSD2, NSMCE4A, NSUN5, NT5C3A, NT5E, NTNG2, NUDC, NUDT1, NUF2, NUP107, NUP155, NUP160, NUP188, NUP205, NUP35, NUP43, NUP50, NUP58, NUP62, NUP85, NUP88, NUP93,
NUSAP1, NVL, NXT1, ODF2, OGFR, OIP5, OLIG2, OPA3, OPHN1, OPRD1, ORC6, OSBP2, OSBPL6, OSMR, OTUD4, OTULIN, OXCT2, P2RX5, PA2G4, PABIR2, PAK4, PALM2AKAP2, PALS2, PAM16, PAPPA,
PAQR4, PAQR5, PARP1, PARP2, PARPBP, PAXBP1, PAXIP1, PAXX, PBK, PBX3, PCGF1, PCGF2, PCGF6, PCLAF, PCNA, PDCD11, PDCD5, PDE10A, PDE4B, PDE4D, PDIK1L, PDP2, PDS5B, PDSS1, PDXK,
PEG10, PELP1, PER3, PFAS, PGAM5, PGP, PHC2, PHF1, PHF10, PHF12, PHF19, PHLDA1, PHLDA2, PIH1D1, PIM3, PINX1, PISD, PKMYT1, PKN3, PKP4, PLAGL2, PLAUR, PLCB3, PLEC, PLK1,
PLK3, PLK4, PLP2, PLPP4, PLPP6, PLS1, PLSCR1, PMAIP1, PNPLA3, POC1A, POGK, POLA1, POLA2, POLD1, POLD2, POLD3, POLE, POLE2, POLGARF, POLH, POLK, POLR1A, POLR1B, POLR1G, POLR2H,
POLR3E, POLR3K, POM121, POM121C, POP7, POU3F2, PPAN-P2RY11, PPARGC1B, PPIH, PPM1E, PPM1G, PPP1R14C, PPP1R16A, PPP2R2D, PPP5C, PPRC1, PPY, PQBP1, PRC1, PREX1, PRIM1, PRIM2, PRIMPOL, PRKCD, PRKCSH,
PRKCZ, PRMT2IP, PRMT3, PRMT7, PRPF38B, PRPF4, PRPS2, PRR11, PRR5, PRRG4, PSAT1, PSIP1, PSMC3IP, PSME2, PSRC1, PTBP1, PTGES, PTPN14, PTPN9, PTPRE, PTPRF, PTTG1, PTX3, PUS1, PUS7,
PUSL1, PVR, PWP2, PXDN, PXYLP1, QTRT2, R3HDM1, RAB33B, RAB38, RAB8A, RAC2, RACGAP1, RAD18, RAD21, RAD23A, RAD51, RAD51AP1, RAD51C, RAD54B, RAD54L, RAD9A, RANBP1, RANBP3, RANGAP1, RAP1GAP2,
RAPGEF3, RAPH1, RASIP1, RASSF1, RASSF7, RASSF8, RAVER1, RBBP8, RBFA, RBL1, RBM14-RBM4, RBM15, RBM28, RCAN1, RCC1, RCC2, RCCD1, RECQL4, REEP4, RELT, REV1, REXO1, RFC2, RFC3, RFC4,
RFC5, RFLNB, RFWD3, RFX8, RGMB, RGS14, RGS17, RHEBL1, RHNO1, RHOBTB2, RHOJ, RHPN2, RIBC2, RIN1, RIOK1, RIPK2, RIPK4, RMI1, RMI2, RNASEH2A, RND3, RNF126, RNF157, RNF166, RNF168,
RNF8, RNFT2, RNPS1, ROBO4, RPA3, RPGR, RPL39L, RPP25, RPS6KA1, RPS6KA4, RPS6KL1, RRM1, RRM2, RRP12, RRP1B, RRP7A, RRP9, RRS1, RTEL1, RTKN2, RUMY1, RUMY2, RUMY3, RUMY4, RUSC1,
RUVBL1, RUVBL2, S1PR3, SAAL1, SAC3D1, SACK1D, SACK1G, SAE1, SAFB, SAFB2, SAMD10, SAPCD2, SART1, SASS6, SAV1, SCAF4, SCLY, SCO1, SDC1, SEC14L2, SEC14L3, SELENOI, SENP1, SEPTIN11, SEPTIN3,
SERPINE1, SERPINE2, SETD1A, SF1, SF3A2, SF3B4, SFMBT1, SFXN2, SGMS2, SGO1, SH2B3, SH2D4A, SH3BP1, SH3D19, SH3TC2, SHB, SHC4, SHCBP1, SHMT1, SHROOM2, SIVA1, SIX1, SKA1, SKA2, SKA3,
SKI, SLAIN1, SLBP, SLC14A1, SLC16A6, SLC17A9, SLC19A1, SLC1A1, SLC1A3, SLC1A5, SLC20A1, SLC25A15, SLC25A19, SLC25A22, SLC25A33, SLC29A1, SLC29A2, SLC35G2, SLC37A4, SLC38A1, SLC43A3, SLC48A1, SLC4A8, SLC5A3, SLC5A6,
SLC6A9, SLC7A6, SLCO4A1, SLF1, SLF2, SLIT2, SLK, SLTM, SMAD3, SMC1A, SMC3, SMC4, SMC6, SMCHD1, SMG5, SMIM29, SMOC1, SMPD4, SMTN, SMYD2, SNRNP48, SNRPA1, SNTB1, SNTB2, SNX24,
SNX5, SNX9, SOAT2, SOCS6, SORBS3, SOST, SOWAHC, SPAG1, SPAG5, SPATA2L, SPATS2L, SPC24, SPC25, SPDL1, SPIN4, SPOUT1, SPRED1, SPRED2, SPRED3, SPRY2, SPRY4, SRGAP1, SRPK1, SRPX, SRRM1,
SRRT, SRSF1, SRSF2, SRSF4, SRSF7, SSBP4, SSH1, SSRP1, ST3GAL4, ST3GAL5, ST3GAL6, STAMBPL1, STC2, STIL, STIM2, STIP1, STK32B, STK35, STK39, STK4, STK40, STMN1, STRA6, STX1A, SUPT16H,
SURF2, SUV39H1, SYNCRIP, SYNE3, SYNGR2, SYTL5, TACC3, TAF15, TAF1A, TAF4, TAF5, TAF6, TAF6L, TANK, TASOR2, TBC1D4, TBC1D8, TBCD, TBXAS1, TCERG1, TCF19, TCF7L1, TCF7L2, TCHP, TCOF1,
TCP1, TEAD1, TEAD4, TEDC1, TEDC2, TELO2, TENT4A, TENT5B, TERT, TEX30, TFAP2C, TFAP4, TFB1M, TFDP1, TFPI2, TGFA, TGFBR1, TGIF1, THEM6, THOC1, THOC3, THOP1, THSD4, TICRR, TIMCC,
TIMELESS, TIMM21, TIMM44, TIMP1, TIMP3, TINAGL1, TIPIN, TJP1, TK1, TLK1, TLNRD1, TLR2, TLR4, TMEM106C, TMEM109, TMEM158, TMEM171, TMEM201, TMEM243, TMEM97, TMPO, TMX4, TNFRSF11B, TNFRSF12A, TNFRSF1B,
TNPO2, TOE1, TOMM40, TONSL, TOP2A, TOP3A, TOPBP1, TOR3A, TPCN1, TPD52, TPX2, TRA2B, TRABD, TRAIP, TRAP1, TRERF1, TRIB1, TRIB2, TRIB3, TRIM14, TRIM35, TRIM47, TRIM8, TRIP10, TRIP13,
TRMT2A, TRMT6, TROAP, TRPV2, TSEN54, TSR1, TTC13, TTC31, TTC39C, TTF2, TTI1, TTK, TTL, TTLL12, TUBA1B, TUBA1C, TUBB, TUBB4B, TUBD1, TUBG1, TUBGCP2, TUBGCP3, TUBGCP4, TXLNG, TYMS,
U2AF2, UAP1, UBALD2, UBASH3B, UBE2C, UBE2E3, UBE2S, UBE2T, UBN1, UBQLN4, UBR7, UCK2, UCP2, UHRF1, UMPS, UNG, UPP1, URB2, USP1, USP36, USP37, USP39, USP48, USP53, USP6NL,
USP7, UTP11, UTP14A, UTP4, UXT, VANGL1, VARS1, VGF, VRK1, WBP11, WDFY2, WDHD1, WDR35, WDR4, WDR5, WDR62, WDR74, WDR76, WEE1, WIPF1, WIPI1, WNT7B, WRAP53, WWC1, WWC2,
WWTR1, XPO1, XPO4, XPO5, XRCC1, XRCC2, XRCC3, YARS1, YARS2, YEATS4, YRDC, YWHAH, ZBTB38, ZC3H18, ZDHHC18, ZDHHC6, ZFP91, ZFPM2, ZFYVE19, ZFYVE27, ZGRF1, ZIC2, ZMYND19, ZNF142, ZNF232,
ZNF367, ZNF430, ZNF473, ZNF488, ZNF519, ZNF574, ZNF598, ZNF668, ZNF689, ZNF697, ZNF714, ZNF92, ZNG1E, ZWILCH, ZWINT

Study: GSE213588
